GPATCH4
Homo sapiens, Harmonizome dataset CM4AI KOLF21J CRISPRi Gene Perturbation Atlas

G patch domain containing 4.  (NCBI Entrez Gene Database, 54865)

Set type: gene perturbation
Association: gene-gene perturbation associations by differential expression of gene A following perturbation of gene B
Measurement: gene expression by RNA-seq

Increased expression (252):
VIT CX3CL1 TNFRSF6B ADAMTS15 CELA3B ZNF467 GLYAT HORMAD2 TM4SF20 GJB3 HBA1 CACNA1I ZNF492 MAP3K7CL TXLNB PRB2 ZNF431 DPF3 TSSK6 COL7A1 IL4I1 SLC6A18 COL20A1 ARAP2 EGFLAM
TNFRSF13B SLC16A6 NPSR1 BFSP2 THSD1 LDHC NMUR1 CHRNA10 PANO1 BTBD18 PRSS21 PFKFB1 DHRS2 RHOV TUFT1 COL15A1 FOXJ1 CEP295NL COL8A1 LRG1 PBOV1 TRIM73 TCAF2 FGFR3 RGPD4
TTPA SPDYE11 NUDT17 CD22 SPATA31G1 SELE PCDHGA9 ST6GALNAC2 TRAPPC3L CXCL13 TMPRSS7 PROX2 DNAJC30 SAXO3 REP15 TEP1 MYORG PMIS2 ANKRD40CL SPMIP9 CIMIP2C REELD1 LOC124902436 SRARP GLYATL1B
MAJIN CHCT1 TAFA1 CATSPERZ ETFBKMT HTR3C PRDM6 SH3TC2 TLR2 NHLRC4 ZNF575 HAPLN1 ZIC4 TMEM235 UROC1 NR1I3 CBLN3 OLAH RUNX3 KLRF1 MYOT CSAG3 HCFC2 BEST2 WNT9B
FRK FAM131C RBM44 RGS21 SBSN NR0B1 SLC12A1 NXPE1 C11orf16 MLIP GAGE10 GAB3 DHH MR1 MRLN ERICH6 DNAH12 KLK7 ZNF132 TSPAN32 LSMEM1 GABRD BEAN1 KLK4 NCR3LG1
NPIPB15 KCNK7 TEKT2 GPR12 BAIAP2L2 ETNPPL AQP5 CDHR1 LRRIQ3 IL21R TCIRG1 IL20RA COX6A2 C11orf91 TEKT5 DQX1 AKNAD1 FATE1 KLHL6 ENTPD2 THTPA KCTD21 AMH CFDP1 CD36
MOG KCNH3 SH2D4B PHGR1 AMDHD1 CDC20 IFITM10 MMP10 CEACAM21 OR14A2 RASA4 OPALIN BTG2 SPINT4 HDAC11 ISLR2 CD34 FAT2 ANKRD2 GH1 VTCN1 FITM1 SLITRK1 CTSS KLHDC8A
NAP1L5 SIGLEC16 AGR2 ADGRD1 ADGRD2 TRPM1 FSTL3 CETP TMEM86B FGF16 CA5A PCDHGA10 ERCC2 PRMT8 ICAM1 ZCCHC24 TP53TG5 OAZ1 CHMP7 VWA2 ANKRD31 TIMM22 HRH3 DGKG EFCAB8
ZGLP1 PLEKHA3 TNNC2 RHOXF1 KLF12 SMARCC1 SNAPC2 VEGFB MEAF6 GNAQ ATG5 MMADHC ERVH48-1 BAG6 ANKRD11 LMAN1 RBMX HOOK3 ZNF142 ZNF737 TLNRD1 PTPRF TUSC3 LIMS1 SLCO1A2
ZFYVE1 CTNNAL1 MED25 PRPF3 JPT1 BCLAF1 TRIM38 SPATA2 SEPTIN2 ZNF667 C6orf132 COX7C LSM7 ZNF677 PLCL2 CDC123 CARS2 RMND5A PRUNE1 UGGT1 TAS2R20 KHDC4 CORIN SPRED1 GABRG2
IFT22 ACSL3

Decreased expression (135):
- DBP (D-box binding PAR bZIP transcription factor)
- CRAT (carnitine O-acetyltransferase)
- PITPNM1 (phosphatidylinositol transfer protein membrane associated 1)
- ITSN1 (intersectin 1)
- MEGF10-DT (MEGF10 divergent transcript)
- NMT2 (N-myristoyltransferase 2)
- RELL2 (RELT like 2)
- SIK1 (salt inducible kinase 1)
- CCDC148 (coiled-coil domain containing 148)
- IL17RA (interleukin 17 receptor A)
- ZNF880 (zinc finger protein 880)
- SLC5A12 (solute carrier family 5 member 12)
- GCC1 (GRIP and coiled-coil domain containing 1)
- BRCA1 (BRCA1 DNA repair associated)
- MRPL28 (mitochondrial ribosomal protein L28)
- SPTB (spectrin beta, erythrocytic)
- DGKH (diacylglycerol kinase eta)
- BNIPL (BCL2 interacting protein like)
- IARS1 (isoleucyl-tRNA synthetase 1)
- SLC25A35 (solute carrier family 25 member 35)
- TMOD1 (tropomodulin 1)
- SRCIN1 (SRC kinase signaling inhibitor 1)
- H1-2 (H1.2 linker histone, cluster member)
- CCDC106 (coiled-coil domain containing 106)
- VMA12 (vacuolar ATPase assembly factor VMA12)
- TMEM144 (transmembrane protein 144)
- GPR63 (G protein-coupled receptor 63)
- TIMP4 (TIMP metallopeptidase inhibitor 4)
- FIZ1 (FLT3 interacting zinc finger 1)
- AP1G2 (adaptor related protein complex 1 subunit gamma 2)
- CCNL2 (cyclin L2)
- NAA80 (N-alpha-acetyltransferase 80, NatH catalytic subunit)
- PSTPIP1 (proline-serine-threonine phosphatase interacting protein 1)
- CFAP58 (cilia and flagella associated protein 58)
- SUSD2 (sushi domain containing 2)
- C2orf80 (chromosome 2 open reading frame 80)
- NUDT4B (nudix hydrolase 4B)
- SPX (spexin hormone)
- RAMACL (RNA guanine-7 methyltransferase activating subunit like)
- DDTL (D-dopachrome tautomerase like)
- OTOA (otoancorin)
- MTMR11 (myotubularin related protein 11)
- OVOL1 (ovo like transcriptional repressor 1)
- FAM13C (family with sequence similarity 13 member C)
- CSGALNACT1 (chondroitin sulfate N-acetylgalactosaminyltransferase 1)
- ZNF222 (zinc finger protein 222)
- MICAL2 (microtubule associated monooxygenase, calponin and LIM domain containing 2)
- CLDN18 (claudin 18)
- ZNF285 (zinc finger protein 285)
- LRRC8E (leucine rich repeat containing 8 VRAC subunit E)
- SLC26A4 (solute carrier family 26 member 4)
- FDXACB1 (ferredoxin-fold anticodon binding domain containing 1)
- OPN1SW (opsin 1, short wave sensitive)
- TULP1 (TUB like protein 1)
- RADIL (Rap associating with DIL domain)
- PCDH19 (protocadherin 19)
- GPHA2 (glycoprotein hormone subunit alpha 2)
- XK (X-linked Kx blood group antigen, Kell and VPS13A binding protein)
- CRHR2 (corticotropin releasing hormone receptor 2)
- DDX4 (DEAD-box helicase 4)
- CPM (carboxypeptidase M)
- HFE (homeostatic iron regulator)
- NOS2 (nitric oxide synthase 2)
- RIBC2 (RIB43A domain with coiled-coils 2)
- B4GAT1 (beta-1,4-glucuronyltransferase 1)
- EFCAB5 (EF-hand calcium binding domain 5)
- KLK14 (kallikrein related peptidase 14)
- PLAC1 (placenta associated 1)
- CCDC177 (coiled-coil domain containing 177)
- CCDC62 (coiled-coil domain containing 62)
- RMDN2 (regulator of microtubule dynamics 2)
- ABCC8 (ATP binding cassette subfamily C member 8)
- RRM1 (ribonucleotide reductase catalytic subunit M1)
- MAPK8IP1 (mitogen-activated protein kinase 8 interacting protein 1)
- HS6ST3 (heparan sulfate 6-O-sulfotransferase 3)
- GLMN (glomulin)
- RPL5 (ribosomal protein L5)
- STK3 (serine/threonine kinase 3)
- CABIN1 (calcineurin binding protein 1)
- POU6F2 (POU class 6 homeobox 2)
- KREMEN2 (kringle containing transmembrane protein 2)
- ANKRD44 (ankyrin repeat domain 44)
- CA2 (carbonic anhydrase 2)
- PRRT3 (proline rich transmembrane protein 3)
- H2AC13 (H2A clustered histone 13)
- PTPN3 (protein tyrosine phosphatase non-receptor type 3)
- EIF3E (eukaryotic translation initiation factor 3 subunit E)
- SAMD4B (sterile alpha motif domain containing 4B)
- MACO1 (macoilin 1)
- TCTN2 (tectonic family member 2)
- KEL (Kell metallo-endopeptidase (Kell blood group))
- TMEM185B (transmembrane protein 185B)
- PRKG2 (protein kinase cGMP-dependent 2)
- ONECUT2 (one cut homeobox 2)
- RAI1 (retinoic acid induced 1)
- CENPK (centromere protein K)
- RTL8B (retrotransposon Gag like 8B)
- AKT1S1 (AKT1 substrate 1)
- SLF1 (SMC5/6 complex localization factor 1)
- COL4A3 (collagen type IV alpha 3 chain)
- KLHDC4 (kelch domain containing 4)
- SUMF1 (sulfatase modifying factor 1)
- NR6A1 (nuclear receptor subfamily 6 group A member 1)
- MYOF (myoferlin)
- SUSD4 (sushi domain containing 4)
- TPGS2 (tubulin polyglutamylase complex subunit 2)
- WARS1 (tryptophanyl-tRNA synthetase 1)
- BAMBI (BMP and activin membrane bound inhibitor)
- HMGCS1 (3-hydroxy-3-methylglutaryl-CoA synthase 1)
- RTF1 (RTF1 homolog, Paf1/RNA polymerase II complex component)
- PGAP2 (post-GPI attachment to proteins 2)
- KCNJ14 (potassium inwardly rectifying channel subfamily J member 14)
- ACTR3B (actin related protein 3B)
- PSMB10 (proteasome 20S subunit beta 10)
- AP3B2 (adaptor related protein complex 3 subunit beta 2)
- TMEM164 (transmembrane protein 164)
- TUB (TUB bipartite transcription factor)
- SLC9A1 (solute carrier family 9 member A1)
- COMMD8 (COMM domain containing 8)
- FXR2 (FMR1 autosomal homolog 2)
- SPMIP5 (sperm microtubule inner protein 5)
- PLAGL1 (PLAG1 like zinc finger 1)
- ARSL (arylsulfatase L)
- PRKCD (protein kinase C delta)
- PIN1 (peptidylprolyl cis/trans isomerase, NIMA-interacting 1)
- LIN7A (lin-7 cell polarity scaffold A)
- CDC27 (cell division cycle 27)
- P4HB (prolyl 4-hydroxylase subunit beta)
- CSKMT (citrate synthase lysine methyltransferase)
- GMNN (geminin DNA replication inhibitor)
- WARS2 (tryptophanyl tRNA synthetase 2, mitochondrial)
- ZNF433 (zinc finger protein 433)
- EMC4 (ER membrane protein complex subunit 4)
- EXO1 (exonuclease 1)
- TBCA (tubulin folding cofactor A)
